CPC019 HT29 6H-BRD-K83816656-10.0
Homo sapiens, Enrichr library LINCS L1000 Chem Pert

Set type: genes differentially expressed after treatment with a drug or compound
Resource: https://clue.io/

Up-regulated or higher (23):
- ATXN7L1 (ataxin 7 like 1)
- AP3S2 (adaptor related protein complex 3 subunit sigma 2)
- BABAM2 (BRISC and BRCA1 A complex member 2)
- BLOC1S1 (biogenesis of lysosomal organelles complex 1 subunit 1)
- DBP (D-box binding PAR bZIP transcription factor)
- IGHM (immunoglobulin heavy constant mu)
- CCDC33 (coiled-coil domain containing 33)
- C5 (complement C5)
- CES2 (carboxylesterase 2)
- ADH5 (alcohol dehydrogenase 5 (class III), chi polypeptide)
- CCDC40 (coiled-coil domain 40 molecular ruler complex subunit)
- DCPS (decapping enzyme, scavenger)
- CA12 (carbonic anhydrase 12)
- AZI2 (5-azacytidine induced 2)
- PTK2B (protein tyrosine kinase 2 beta)
- HESX1 (HESX homeobox 1)
- CA14 (carbonic anhydrase 14)
- ATP6V1D (ATPase H+ transporting V1 subunit D)
- CACYBP (calcyclin binding protein)
- MNAT1 (MNAT1 component of CDK activating kinase)
- EEF1D (eukaryotic translation elongation factor 1 delta)
- MELK (maternal embryonic leucine zipper kinase)
- HSPH1 (heat shock protein family H (Hsp110) member 1)

Down-regulated or lower (9):
ATP1B1, DPY19L2P2, IKZF4, IL16, KNOP1, KRT5, LAMA1, PHKA1, USP15
